Gene list: MGS835 Murine age24wk myocardium obese leptin def genetically fat v calorie resticted diet GSE16790
Species: Mus musculus
Database: Enrichr library SysMyo Muscle Gene Sets
Study: GSE16790
Set type: genes differentially expressed in disease samples or models against controls
Resource: http://sys-myo.rhcloud.com/

Up-regulated or higher (149):
- 1700066J03Rik (RIKEN cDNA 1700066J03 gene)
- Abcc4 (ATP-binding cassette, sub-family C member 4)
- Adam10 (a disintegrin and metallopeptidase domain 10)
- Adcy7 (adenylate cyclase 7)
- Ak4 (adenylate kinase 4)
- Ano10 (anoctamin 10)
- Antxr2 (anthrax toxin receptor 2)
- Ap1s2 (adaptor-related protein complex 1, sigma 2 subunit)
- Armh4 (armadillo-like helical domain containing 4)
- Aspn (asporin)
- AW112010 (expressed sequence AW112010)
- B4galt4 (UDP-Gal:betaGlcNAc beta 1,4-galactosyltransferase, polypeptide 4)
- Bag2 (BCL2-associated athanogene 2)
- Bdh1 (3-hydroxybutyrate dehydrogenase, type 1)
- Bgn (biglycan)
- Bmal1 (basic helix-loop-helix ARNT like 1)
- C1qa (complement component 1, q subcomponent, alpha polypeptide)
- C1qc (complement component 1, q subcomponent, C chain)
- Capg (capping actin protein, gelsolin like)
- Ccnd1 (cyclin D1)
- Cd14 (CD14 antigen)
- Cd248 (CD248 antigen, endosialin)
- Cd34 (CD34 antigen)
- Cd38 (CD38 antigen)
- Cd74 (CD74 antigen (invariant polypeptide of major histocompatibility complex, class II antigen-associated))
- Cnn2 (calponin 2)
- Col1a1 (collagen, type I, alpha 1)
- Col1a2 (collagen, type I, alpha 2)
- Col3a1 (collagen, type III, alpha 1)
- Col4a1 (collagen, type IV, alpha 1)
- Col5a2 (collagen, type V, alpha 2)
- Col6a1 (collagen, type VI, alpha 1)
- Col6a2 (collagen, type VI, alpha 2)
- Col8a1 (collagen, type VIII, alpha 1)
- Coro1a (coronin, actin binding protein 1A)
- Crtap (cartilage associated protein)
- Ctss (cathepsin S)
- Cyfip2 (cytoplasmic FMR1 interacting protein 2)
- Dcakd (dephospho-CoA kinase domain containing)
- Ddah1 (dimethylarginine dimethylaminohydrolase 1)
- Dnajb4 (DnaJ heat shock protein family (Hsp40) member B4)
- Dnajb5 (DnaJ heat shock protein family (Hsp40) member B5)
- Dpt (dermatopontin)
- Dpysl2 (dihydropyrimidinase-like 2)
- Edn3 (endothelin 3)
- Egln3 (egl-9 family hypoxia-inducible factor 3)
- Emilin1 (elastin microfibril interfacer 1)
- Enpep (glutamyl aminopeptidase)
- Fam114a1 (family with sequence similarity 114, member A1)
- Fam43a (family with sequence similarity 43, member A)
- Fap (fibroblast activation protein)
- Fbln1 (fibulin 1)
- Fbn1 (fibrillin 1)
- Fcrl2 (Fc receptor like 2)
- Fkbp4 (FK506 binding protein 4)
- Folr2 (folate receptor beta)
- Fstl1 (follistatin-like 1)
- Gimap4 (GTPase, IMAP family member 4)
- Gng11 (guanine nucleotide binding protein (G protein), gamma 11)
- Gsn (gelsolin)
- Gusb (glucuronidase, beta)
- H2-Aa (histocompatibility 2, class II antigen A, alpha)
- H2-Ab1 (histocompatibility 2, class II antigen A, beta 1)
- H2-Eb1 (histocompatibility 2, class II antigen E beta)
- Htra1 (HtrA serine peptidase 1)
- Dap (death-associated protein)
- Ifi27l2a (interferon, alpha-inducible protein 27 like 2A)
- Ifitm3 (interferon induced transmembrane protein 3)
- Igdcc4 (immunoglobulin superfamily, DCC subclass, member 4)
- Igfbp5 (insulin-like growth factor binding protein 5)
- Igfbp7 (insulin-like growth factor binding protein 7)
- Igsf1 (immunoglobulin superfamily, member 1)
- Islr (immunoglobulin superfamily containing leucine-rich repeat)
- Itga6 (integrin alpha 6)
- Itm2a (integral membrane protein 2A)
- Krt222 (keratin 222)
- Large1 (LARGE xylosyl- and glucuronyltransferase 1)
- Lgals9 (lectin, galactose binding, soluble 9)
- Lgmn (legumain)
- LHFP
- Loxl1 (lysyl oxidase-like 1)
- Lppos (LIM domain containing preferred translocation partner in lipoma, opposite strand)
- Lrtm1 (leucine-rich repeats and transmembrane domains 1)
- Lum (lumican)
- Ly86 (lymphocyte antigen 86)
- Lypd8l (LY6/PLAUR domain containing 8 like)
- Man2a2 (mannosidase 2, alpha 2)
- Marcks (myristoylated alanine rich protein kinase C substrate)
- Matn2 (matrilin 2)
- Medag (mesenteric estrogen dependent adipogenesis)
- Meox1 (mesenchyme homeobox 1)
- Metrnl (meteorin, glial cell differentiation regulator-like)
- Mfap5 (microfibrillar associated protein 5)
- Mmp2 (matrix metallopeptidase 2)
- Mndal (myeloid nuclear differentiation antigen like)
- Myl12b (myosin, light chain 12B, regulatory)
- Mylk4 (myosin light chain kinase family, member 4)
- Naalad2 (N-acetylated alpha-linked acidic dipeptidase 2)
- Nckap1l (NCK associated protein 1 like)
- Nherf4 (NHERF family PDZ scaffold protein 4)
- Nrep (neuronal regeneration related protein)
- Nrp1 (neuropilin 1)
- Nrros (negative regulator of reactive oxygen species)
- Oxct1 (3-oxoacid CoA transferase 1)
- P4ha2 (procollagen-proline, 2-oxoglutarate 4-dioxygenase (proline 4-hydroxylase), alpha II polypeptide)
- Pcolce (procollagen C-endopeptidase enhancer protein)
- Pcsk6 (proprotein convertase subtilisin/kexin type 6)
- Pea15a (proliferation and apoptosis adaptor protein 15A)
- Pfkl (phosphofructokinase, liver, B-type)
- Pi16 (peptidase inhibitor 16)
- Pkdcc (protein kinase domain containing, cytoplasmic)
- Pla1a (phospholipase A1 member A)
- Pls3 (plastin 3 (T-isoform))
- Postn (periostin, osteoblast specific factor)
- Ppic (peptidylprolyl isomerase C)
- Prss23 (serine protease 23)
- Pxdn (peroxidasin)
- Pmp22 (peripheral myelin protein 22)
- Rcn3 (reticulocalbin 3, EF-hand calcium binding domain)
- Rhoc (ras homolog family member C)
- Rpn2 (ribophorin II)
- Rtn4ip1 (reticulon 4 interacting protein 1)
- Serpinf1 (serine (or cysteine) peptidase inhibitor, clade F, member 1)
- Serping1 (serine (or cysteine) peptidase inhibitor, clade G, member 1)
- Serpinh1 (serine (or cysteine) peptidase inhibitor, clade H, member 1)
- Sh3bgr (SH3-binding domain glutamic acid-rich protein)
- Sh3pxd2b (SH3 and PX domains 2B)
- Shisa5 (shisa family member 5)
- Slc12a7 (solute carrier family 12, member 7)
- Slc2a4 (solute carrier family 2 (facilitated glucose transporter), member 4)
- Slc47a1 (solute carrier family 47, member 1)
- Smoc2 (SPARC related modular calcium binding 2)
- Sparc (secreted acidic cysteine rich glycoprotein)
- Sparcl1 (SPARC-like 1)
- Srl (sarcalumenin)
- Stab1 (stabilin 1)
- Tecr (trans-2,3-enoyl-CoA reductase)
- Tgm2 (transglutaminase 2, C polypeptide)
- Tmem150a (transmembrane protein 150A)
- Tmem88 (transmembrane protein 88)
- Tmsb4x (thymosin, beta 4, X chromosome)
- Tnfaip1 (tumor necrosis factor, alpha-induced protein 1 (endothelial))
- Lcp1 (lymphocyte cytosolic protein 1)
- Tpm4 (tropomyosin 4)
- Tppp3 (tubulin polymerization-promoting protein family member 3)
- Trim30a (tripartite motif-containing 30A)
- Tspan9 (tetraspanin 9)
- Uba7 (ubiquitin-like modifier activating enzyme 7)
- Vim (vimentin)
